NDUFB2
Homo sapiens, Enrichr library LINCS L1000 CRISPR KO Consensus Sigs

Set type: genes differentially expressed after knockdown, knockout, mutation or overexpression of the named gene
Resource: https://maayanlab.cloud/sigcom-lincs/#/Download

Up-regulated or higher (246):
CCNA2, WFDC1, RPIA, SELENOP, NANOG, ADAMDEC1, SERPINA1, PCNT, SRGN, LYN, DHFR, DLGAP5, KIF20A, PRKACB, SRM, RFC3, SERPINB9, CLEC7A, FABP7, HYOU1, PCLAF, PSIP1, PROM1, GATM, HLA-DOB,
PLK1, PRKDC, S100A8, MS4A3, PLS1, F13A1, FABP1, MCM2, TP53, TFDP1, GINS2, IGFBP5, PDLIM3, TEAD4, OPA1, EEF1A2, SDC1, DUOX2, STUB1, BPI, POLE2, LMNB2, ITM2A, GABRP, TAL1,
RNASE2, NEK2, GTPBP8, AHSG, CDC20, HNRNPA3, KCTD12, NTS, ACTN1, GCNT3, JCHAIN, CYTL1, CCNB1, CD209, CDC42, FGL2, MANSC1, NUSAP1, RACGAP1, TIMM9, NIPSNAP2, TRIB3, IPO5, CSF2RB, DCK,
NHERF1, NQO2, CASP10, RTN2, MBOAT2, CDKN2C, GABRE, CPVL, PRKAR2B, PADI2, TBL1XR1, SERPINB5, CCNE2, S100A9, PI3, SLC37A4, PRKCB, ABCC3, GPM6A, EGLN3, ALOX5, ALDH5A1, LTF, LGALS2, AIF1,
POLE3, MAD2L1, DHRS9, ADORA2B, TK1, NCAPD2, LMO4, CAMK2N1, CLEC10A, CDCA3, LIG1, SIRT3, APOB, OIP5, PHLPP2, RTN1, TRPS1, MEX3D, PRTN3, STEAP3, FKBP4, S100A7, MNDA, TXNDC9, EREG,
OLFM4, HMBS, CANX, NCAPG2, PTN, BHLHE41, NMU, SNCAIP, LYZ, ARHGEF9, CEACAM6, CXCL9, A2M, PTX3, AKR1B10, TRIP13, CALML5, ITIH2, CLC, ATP11B, BIRC5, FCGBP, CYBB, ASPM, PDZK1IP1,
TPX2, EVI2A, DEFA4, LMNB1, PAFAH1B1, MYBL1, CDC25B, MPO, CHI3L1, SERPINE2, GFAP, CALML4, GNAQ, IL17RB, COL1A2, PPP1R14D, FASN, MARCKS, ADAT1, MCM4, ANP32B, SUB1, SERPINB3, DLK1, KRT23,
SLC2A4RG, IKBKE, FGFR3, AFP, FAR2, FOXM1, HLA-DQB2, CDKN3, ZNF395, GOLM1, KRT81, RTN3, CPE, BCL11A, TCEA1, DPYSL3, ANPEP, SSX2IP, TYMS, ARNT2, DCUN1D4, PRC1, IL27RA, CCNB2, CAMP,
RRM2, PLAC8, CLEC5A, HMGN2, NUCKS1, PEG3, CA9, ACTL6A, DENND1B, ALB, TMEM158, MTMR11, IMPA2, DPYD, KRT20, ANP32E, RUFY3, HMMR, NTRK2, ANO10, FGFR2, MSH2, SLC6A14, TMT1A, LY75,
MCM6, PNMA1, CEACAM5, SLC6A8, NELL2, LCN2, GRB7, SLC25A37, LBR, CEACAM8, PITX1, NCAPD3, S100A12, ISOC1, ELANE, SLC3A1, IDH2, SRP72, KRT1, HGSNAT, RAD23B

Down-regulated or lower (248):
CDKN1A, KCNAB2, CXCL2, GPNMB, MRPS30, SCGB2A1, HMOX1, RFTN1, MYO1B, CST1, CHCHD7, CALCA, TGIF1, AOX1, LRP10, INHBA, MBP, ADGRF5, DRAP1, ATXN3, CST2, ZBED2, AEBP1, SMAD7, IL6,
GPR137B, EGFL6, TAC1, ARHGAP29, PLAAT3, ADRB2, GPX1, NAT1, ABCA8, MYLIP, KDM5A, FGF13, CSRP2, DHRS2, MGMT, REPS2, KRT14, TBX2, BMP2, PPIC, FOSB, IL1A, MSMB, BAD, GEM,
KCNK1, NR4A2, UTP14A, IGFBP6, PTER, IFI35, KLHL24, COMP, MVP, RIT1, BAZ2B, FABP5, PDLIM4, AKAP12, SORBS2, SERINC5, JUNB, SNAI2, ZBTB38, CHIC2, PARP12, MLLT11, TMEM100, CHRDL1, ADAMTS1,
SIK1, NPY, ELF1, MAD1L1, SYBU, E2F2, LAMA2, CYP4B1, SERPINB2, GADD45A, INPP1, ALDH1A1, CES1, FLRT3, STK10, BST2, NEU1, CDS2, PRKCZ, RABGAP1L, ISG20, MBOAT7, IRS2, FXYD3, ID3,
HSPA1A, STC1, FN1, CTH, DDA1, COL4A1, ABCG1, AASS, STAT6, PDK4, BIK, ALDH1A3, NFKBIA, USP6NL, SPOCK1, IFI44L, WIF1, COBLL1, DUSP1, DNAJA1, BTG2, TENT5A, PMAIP1, SPR, PCBD1,
ZNF586, KLK11, TIPARP, SLC19A2, KANK1, HSPB1, LBH, IFIH1, GOLIM4, MAP1LC3B, HTATIP2, IRF7, PGC, AK1, RABAC1, PIN1, LAMB1, EGR1, SH3BP4, PPP1R15A, PDZD2, GAB2, HSPA2, CLEC3B, CRIP1,
FOXO1, IFI27, SLC39A8, OAS2, MFAP3L, AGR2, GSTP1, HTR2B, SFTPD, LRRC32, SLIT2, GNG11, IFIT1, TAP1, SP110, FASTKD5, P4HA2, LGALS3BP, CCN1, NKX2-1, TRIM22, PLS3, MOAP1, DUSP10, DLC1,
PANX1, TCIM, S100A2, CLU, ELK3, TNIP1, GADD45B, HERC6, GSK3B, GATA6, APOLD1, CRYAB, PSMB8, EFNA1, ADGRG2, ARHGEF3, SNAP25, HSPB8, PCDH9, MX1, HSD17B4, MT1M, SYT1, NPC2, KLF9,
FKBP11, WFDC2, ADIRF, PLAT, IFIT2, ATP6V0B, ATF3, IL6ST, QDPR, GULP1, DACH1, GPX3, JMJD1C, ADH1B, INPP4B, DNAJB2, CCN2, CST4, RAB11FIP2, POLD4, SAT1, EIF2AK3, CBLB, CEBPZ, NPC1,
ISG15, GLRX, KRT13, KIAA0040, DDRGK1, UBE2L6, CPM, SOX17, IRF9, TNFRSF21, TFPI2, VGLL4, IFIT3, KLF6, FOLR1, IFI6, TBX3, IFIT5, DLX2, HERC5, DNAJB1, ST3GAL5, OASL
